# Nadolol

Organism: Homo sapiens
Source: Enrichr library LINCS L1000 Chem Pert Consensus Sigs
Set type: genes differentially expressed after treatment with a drug or compound
Resource: https://maayanlab.cloud/sigcom-lincs/#/Download

Up-regulated or higher (248):
ABCB1 ABCF2 ABHD17B ACOT7 ADAMDEC1 AGPAT5 AGPS AGTR1 AIM2 AKT1 ALCAM ALDH1A1 ANPEP ARL5A ARL6IP5 ARPC5L ATP1A1 ATP1B3 B3GNT2 BICD2 C1GALT1C1 CA2 CALB1 CASP2 CCNA2
CCNB2 CCND2 CD58 CD59 CDC20 CDS1 CENPF CFAP20 CFH CHI3L1 CHMP4A CHST2 CIAPIN1 CKS1B CKS2 CLCA4 CLIC5 CLTB CPM CRYBG1 CTSV CXCL14 CYB5A CYP1B1 CYP4B1
DDX21 DEPP1 DKC1 DLGAP5 DNAJA3 DNM1L DPEP1 DPP4 DRAM1 DSG3 DTX4 E2F2 EFR3A EIF1AY EMP1 EMP2 ERGIC2 FABP1 FABP6 FAM3C FEN1 FGF9 FGFR2 FKBP5 FOLR1
FOXD1 FSD1 FZD6 GABRP GDE1 GLS GNG12 GRIA2 GYG1 HAT1 HMOX2 HNRNPF HOXA10 IARS2 IFI16 IFIT3 IFITM3 IGFBP2 IGFBP6 IL17RB IL7 ILF2 IMP3 ITGA6 JCHAIN
KANK1 KAZN KDM5D KIF20A KLK10 KLK5 KPNA2 KRT14 KRT16 KRT23 KRT5 KRT6A KRT6B LAMP3 LBP LGALS1 LGALS3 LGR5 LITAF LUM LY75 MAMLD1 MAPK1IP1L MAT2A MBNL1
MCM2 MED6 MET MME MMP7 MRPS7 MRTO4 MS4A1 MSH2 MT1E MT1F MT1G MT1H MT1HL1 MT1M MT1X NAA15 NCBP1 NCK1 NCOA4 NEDD9 NEFM NEK2 NETO2 NFKBIA
NNMT NOC3L NOP16 NPY NPY1R NRGN NRXN3 NT5E NUP85 OPN3 P2RY14 PAM PBK PCLAF PCNA PCP4 PDGFRA PDZK1IP1 PERP PIP5K1B PLA1A PLCL1 PLEKHB2 PLIN3 PLXNA2
POLE2 POLR2K PPL PRC1 PRPF4 PRR16 PRSS12 PSMD6 PSME3 PTCH1 PTPN3 PUF60 PWP1 QRSL1 RACGAP1 RFC3 RGS13 RPS4Y1 RPS6KA1 RRAS2 RRP15 S100A7 S100A8 SCGB1D2 SDC2
SELENOT SERPINB9 SFRP1 SFTPD SGK1 SINHCAF SLC16A1 SLC1A1 SLC25A12 SLC26A2 SLC27A2 SLC3A1 SLC4A1 SLC4A4 SLC6A14 SMC2 SMYD2 SOSTDC1 SPRR1B SPTSSA STAP1 STEAP1B STIMATE STK17A STK39
STMN2 TACSTD2 TEX10 TFRC TIMM9 TLE4 TLR4 TMEM70 TMPRSS2 TMX4 TNFSF10 TRIM14 TRIM22 TSPAN8 TXNIP UBE2N UMPS UXS1 VSNL1 VTCN1 WEE1 YBX3 ZBTB16

Down-regulated or lower (244):
CHAC1 ABCG2 PLXNC1 CSAD PDLIM3 GOLGA8H MXRA5 ACP6 CRISPLD2 SCD MICAL2 EPHA3 ASPN CFD DCLRE1C DLD PDGFC RAP1GAP DHRS2 SRC NRP1 ZSWIM8 TOB1 NBPF10 CDK5RAP3
CLC CTSZ SMC1A SRD5A1 SPINK1 IFRD1 DACT1 PER3 CDC42SE1 CRABP2 CLEC2B NPC1 PTPRK POLI ANGPTL2 CPE CES1 DMTF1 G6PD SVIL MDK C3AR1 CDKN1B NPIPA1 TSPAN7
AUTS2 UCP2 ZBED8 ENPP1 G0S2 ARHGEF2 TUG1 CTSK VPS28 MUC5B NQO1 WT1 TGFB3 SFRP4 PRAF2 THBS1 PILRB COL6A2 CPNE1 AKR1C2 PEG10 SQSTM1 PEG3 AP1S2 TUBB2B
GPX4 MATN2 PGD DDIT4 TNFAIP2 PAN2 VEZF1 VAT1 QPRT SLC12A7 AKR1C1 UBR4 GALNT6 CREB1 DNAJB9 PRDX2 ACKR3 MYL9 COMP PBX1 ITCH FCER1G IER5 SCG5 ABHD4
SCAND1 OLFM1 DVL2 RBM39 LYPD1 PHGDH NAP1L2 PNISR AKR1C3 KLHL24 COL5A1 BEX4 GPX2 MARCKSL1 MLPH SLC7A11 ADGRG6 LTBP1 STC1 ATF4 COL16A1 IRS1 KDM6A CBS COL14A1
DGAT1 CX3CR1 STXBP2 INSM1 MID1 NCOA6 CLGN ZDHHC4 ATF3 DNAJB4 MED13L RRBP1 EVI2A SULF1 GSTM3 CXCL8 MYH9 FAM13B SPG11 MAP1LC3B FUT9 TYROBP TREM1 TSPAN3 AKAP9
MAFB NELL2 FAM117A SMAD3 EFHC1 SALL2 ZCCHC14 DCHS1 DOCK4 LTBP3 CYP4F3 SLC35F2 SC5D TPSB2 GBP2 TMEM135 MARCKS SHTN1 TFF1 SERTAD2 DDIT3 SERF2 ZMYM2 KIAA0753 CPS1
THBS2 ANXA9 CPA3 NOTCH2NLA HSPA6 MPDZ VEGFA XBP1 DYNC1LI2 AGR2 TPSAB1 TPP1 NKX2-2 ZNF532 MLC1 GULP1 MUC5AC KYNU WDR45 PAEP TBX3 ABCC3 SLC16A6 ZFPM2 SULT1A1
DAP THBS4 DNAJC12 POMZP3 SLCO2B1 FN1 SCUBE2 BANP SPATA20 CSRP1 PJA2 ALDOA CHKB CD36 TBL1X VWF PWWP3A CD163 ANXA6 TCEAL2 BGN CYBA TTC3 HBEGF PLVAP
S100P CLK4 RNMT GLA AEBP1 SELE NUPR1 NOTCH3 LONP2 CKB HMOX1 DNAJB1 IFT20 HSPG2 TALDO1 WDR19 R3HDM2 PIP FOS
